Baf155 Subunit Genesis Basal GSE114351 2
Mus musculus, Enrichr library RNAseq Automatic GEO Signatures Mouse

Study: GSE114351
Set type: genes differentially expressed between conditions of a GEO RNA-seq study

Up-regulated or higher (250):
1110059E24Rik, 2410004B18Rik, 2700099C18Rik, 4930503L19Rik, A3galt2, A430005L14Rik, Abracl, Adarb2, Aim2, Anapc10, Angpt1, Apold1, Arhgef39, Arid3c, Arl1, Arl4d, Arln, Arrdc4, Arx, Atp5pf, Bambi, BC028528, Bcan, Birc2, Birc5,
Blvra, Brinp2, Btg1, Calb2, Ccnq, Cd1d1, Cdca7, Cebpzos, Cenpa, Cenpi, Cenpk, Cenpq, Cep44, Cep57, Cep83, Cfap65, Chic2, Ciao2a, Cklf, Cks2, Cmc4, Commd1, Cox16, Cox20, Cpne6,
Crabp1, Dcbld2, Dclk2, Depdc1a, Depdc7, Dffb, Dio2, Dleu7, Dlx1, Dlx5, Dmac1, Dnajc15, Dusp26, Dynlt1f, Eda2r, Eef1akmt2, Efcab7, Erbb4, Ermn, Etv1, Eya2, Fibin, Filip1l, Fkbp3, Fmc1,
Frmd7, Fuom, Gad1, Gdf5, Gins4, Glipr2, Gm10177, Gm10330, Gm11346, Gm14494, Gm4849, Gm5776, Gm8209, Gmnn, Gnat1, Gng10, Gng4, Gpcpd1, Gpd1, Gria4, Grm8, H1f2, H2-T7, H2az1, H2az2,
Hat1, Haus1, Hbb-bs, Hbb-bt, Hbp1, Helt, Hmgn2, Hrk, Hydin, Ibsp, Ift20, Immp1l, Inka2, Insyn2b, Isca2, Jtb, Kcnk13, Kcns2, Kirrel2, Lgr6, Lsm3, Lsm5, Lyz2, Mad2l1, Map3k20,
Med21, Med6, Metap1d, Mis18a, Pfn2, Mrpl18, Mrpl33, Msantd2, Mxd3, Nck1, Ndnf, Neb, Nemp2, Nlk, Nmbr, Nrxn3, Nsmce1, Nuf2, Nup37, Oip5, Orc6, Ormdl1, Oxr1, Paip2, Parm1,
Pax6, Pcgf1, Pclaf, Pcna-ps2, Pcp4, Pcsk1, Pdcd10, Pnrc2, Pole2, Ppic, Ppih, Prdm13, Prdx4, Prim1, Prokr2, Psmc3ip, Psmc6, Psmg4, Psrc1, Ptgr3, Qpct, Rad51ap1, Rad54b, Rasl11a, Rbm7,
Rbms1, Rcan2, Rdm1, Rfc3, Rfc4, Rffl, Rnasel, Rnf13, Rnf7, Rpa3, Rpain, Rpl9-ps7, Rtraf, Rxfp3, Sarnp, Sel1l3, Sem1, Sf3b6, Sgce, Ska1, Slc25a14, Slc6a1, Slitrk3, Smoc1, Snrnp27,
Snrpe, Snrpg, Sntg1, Sp8, Sp9, Spag4, Ss18l2, Ssbp1, St8sia4, Stc1, Sumo1, Supt4a, Synpr, Taf1d, Tceal9, Tefm, Tex29, Tex30, Thoc7, Timm21, Tiparp, Tmem123, Tmem132e, Tmem161b, Tmem176b,
Tmem242, Tmem47, Tmsb15l, Trim36, Trp73, Ttc39c, Txndc17, Tyms, Ube2t, Unc5c, Vbp1, Vcf2, Wif1, Wls, Zcwpw1, Zfp1008, Zfp101, Zfp120, Zfp617, Zfp811, Zfp820, Zfp867, Zfp9, Zfp934, Znhit3

Down-regulated or lower (250):
Abcd2, Abhd4, Acaca, Adcyap1r1, Adgrl2, Adnp, Adra2c, Aff3, Aldoc, Alpk1, Ankrd50, Apbb2, Atp2b2, Atrnl1, B3glct, Bcl6, Bmpr1b, Boc, Camk1d, Cap2, Cbfa2t2, Cbln2, Ccdc80, Cdh10, Cdh12,
Cdh4, Cdh6, Cdon, Celsr1, Chst15, Clmp, Clvs1, Cnst, Cntn2, Col22a1, Col4a6, Cpt1a, Crb2, Crtc3, Csf1, Cux1, Cyria, Dag1, Dapp1, Ddah1, Dennd11, Dgkz, Dipk2a, Dlgap1, Dmrta1,
Dpy19l1, Dusp14, Enc1, Eomes, Epha3, Erbb2, Etl4, Etv5, F2r, Fam53b, Fasn, Fat1, Fgfbp3, Fhod3, Fmnl2, Focad, Frmd4a, Frmd4b, Garem1, Gas1, Gask1b, Gm10313, Gm28042, Gm7694, Gpc4,
Gpc6, Gpr156, Gramd1b, Grin2b, Heg1, Herc3, Hs3st1, Hs6st1, Hs6st2, Igfbp5, Igsf3, Inhbb, Irs2, Itpk1, Itprid1, Itprid2, Jakmip1, Jmjd7, Jph1, Kcng1, Kcnh5, Kcnj10, Kcnk10, Kif1b, Kif21b,
Kif26b, Klf3, Klhl29, Lama1, Lama5, Lamc1, Ldlr, Limch1, Lingo4, Loxl1, Lpar1, Lratd1, Lrp4, Ltbp1, Ly6g6e, Lypd6, Lzts1, Masp1, Medag, Megf10, Mims2, Mllt3, Mmp14, Mmp17, Napepld,
Nav2, Nbas, Nckap5, Ndst3, Nek6, Nes, Neurod1, Neurod2, Neurod4, Neurog2, Nos1, Notch2, Nrg1, Nrg3, Nrip1, Nrn1, Nt5dc3, Nwd1, Orai1, Osbpl6, Palmd, Pag1, Paqr8, Patj, Pcdh18,
Pcdh7, Pcdhga5, Pcdhga6, Pde1b, Pdk2, Pdlim3, Phactr1, Phlpp1, Pkdcc, Plce1, Plekhf2, Plpp3, Plxna4, Pou3f1, Pou3f2, Pou3f3, Ppp1r16b, Ppp1r1b, Ppp1r3g, Ppp2r1b, Prdm16, Prdm8, Prex1, Prokr1, Prss23,
Psd3, Ptgfrn, Ptpn13, Ptpn4, Ptprf, Ptprj, Ptprt, Ptx3, Tns1, Pygb, Qrfpr, Rai14, Rasgef1b, Rbfox1, Rbm24, Rlbp1, Rnd2, Robo1, Satb2, Scd2, Scrn1, Scube1, Sdc3, Sema3a, Sema5a,
Sema6d, Serinc5, Sfrp1, Sfrp2, Sfxn5, Sh3bgrl2, Sh3rf3, Shc3, Shisa2, Slc14a1, Slc17a6, Slc22a23, Slc8a2, Sorl1, Sstr2, St8sia1, Stim2, Ston1, Sypl2, Tagln2, Tenm4, Tfap2c, Tfap2d, Thsd4, Tifa,
Tln2, Tmem132b, Tmem50b, Tnc, Tox, Trim2, Trim9, Tshr, Tspan18, Ttc28, Uaca, Unc5d, Ust, Vangl2, Vcl, Veph1, Vit, Wscd1, Wwc1, Wwc2, Wwtr1, Xylt1, Zbtb38, Zfp462, Zhx2
